Gene set: Erdafitinib _A498
Species: Homo sapiens
Database: Harmonizome dataset Tahoe Therapeutics Tahoe 100M Perturbation Atlas
Description: Erdafitinib perturbation in A498 cell line (Tahoe Therapeutics)
Set type: drug perturbation
Association: gene-drug perturbation associations by differential expression of gene following drug perturbation
Measurement: gene expression by RNA-seq

Increased expression (100):
- ASPH (aspartate beta-hydroxylase)
- CD44 (CD44 molecule (IN blood group))
- FRMD4A (FERM domain containing 4A)
- MYH9 (myosin heavy chain 9)
- SPTBN1 (spectrin beta, non-erythrocytic 1)
- DCBLD2 (discoidin, CUB and LCCL domain containing 2)
- HSP90AB1 (heat shock protein 90 alpha family class B member 1)
- PDIA6 (protein disulfide isomerase family A member 6)
- TPM3 (tropomyosin 3)
- RND3 (Rho family GTPase 3)
- KCNMA1 (potassium calcium-activated channel subfamily M alpha 1)
- LDHA (lactate dehydrogenase A)
- SOD2 (superoxide dismutase 2)
- RAI14 (retinoic acid induced 14)
- PLOD2 (procollagen-lysine,2-oxoglutarate 5-dioxygenase 2)
- SFTPA2 (surfactant protein A2)
- ZC3HAV1 (zinc finger CCCH-type containing, antiviral 1)
- KYNU (kynureninase)
- DST (dystonin)
- HSP90B1 (heat shock protein 90 beta family member 1)
- FAT1 (FAT atypical cadherin 1)
- EXT1 (exostosin glycosyltransferase 1)
- RIGI (RNA sensor RIG-I)
- NAV2 (neuron navigator 2)
- ZSWIM6 (zinc finger SWIM-type containing 6)
- STAT1 (signal transducer and activator of transcription 1)
- MX1 (MX dynamin like GTPase 1)
- TMED2 (transmembrane p24 trafficking protein 2)
- RNF213 (ring finger protein 213)
- NFE2L1 (NFE2 like bZIP transcription factor 1)
- ANXA1 (annexin A1)
- EHBP1 (EH domain binding protein 1)
- CREB5 (cAMP responsive element binding protein 5)
- SET (SET nuclear proto-oncogene)
- EIF4G1 (eukaryotic translation initiation factor 4 gamma 1)
- TRIO (trio Rho guanine nucleotide exchange factor)
- EFNA5 (ephrin A5)
- IFIT3 (interferon induced protein with tetratricopeptide repeats 3)
- PARP14 (poly(ADP-ribose) polymerase family member 14)
- IMMP2L (inner mitochondrial membrane peptidase subunit 2)
- MCL1 (MCL1 apoptosis regulator, BCL2 family member)
- TLN1 (talin 1)
- GOLGB1 (golgin B1)
- EGFR (epidermal growth factor receptor)
- FNDC3B (fibronectin type III domain containing 3B)
- HDAC9 (histone deacetylase 9)
- MKI67 (marker of proliferation Ki-67)
- PDLIM5 (PDZ and LIM domain 5)
- YWHAZ (tyrosine 3-monooxygenase/tryptophan 5-monooxygenase activation protein zeta)
- SP100 (SP100 nuclear body protein)
- GPC6 (glypican 6)
- IFI44L (interferon induced protein 44 like)
- ITPR1 (inositol 1,4,5-trisphosphate receptor type 1)
- LPP (LIM domain containing preferred translocation partner in lipoma)
- HNRNPA1 (heterogeneous nuclear ribonucleoprotein A1)
- PLIN2 (perilipin 2)
- PRKDC (protein kinase, DNA-activated, catalytic subunit)
- PDIA3 (protein disulfide isomerase family A member 3)
- SEMA4A (semaphorin 4A)
- SMAD3 (SMAD family member 3)
- MACF1 (microtubule actin crosslinking factor 1)
- SAMD9 (sterile alpha motif domain containing 9)
- PALM2AKAP2 (PALM2 and AKAP2 fusion)
- GLIS3 (GLIS family zinc finger 3)
- NFATC2 (nuclear factor of activated T cells 2)
- HIVEP2 (HIVEP zinc finger 2)
- CSNK1A1 (casein kinase 1 alpha 1)
- IFIT2 (interferon induced protein with tetratricopeptide repeats 2)
- CANX (calnexin)
- SPTAN1 (spectrin alpha, non-erythrocytic 1)
- IGFN1 (immunoglobulin like and fibronectin type III domain containing 1)
- OAS2 (2'-5'-oligoadenylate synthetase 2)
- ARIH1 (ariadne RBR E3 ubiquitin protein ligase 1)
- EIF2AK2 (eukaryotic translation initiation factor 2 alpha kinase 2)
- MAP4K4 (mitogen-activated protein kinase kinase kinase kinase 4)
- PLK2 (polo like kinase 2)
- ITGA2 (integrin subunit alpha 2)
- HNRNPA2B1 (heterogeneous nuclear ribonucleoprotein A2/B1)
- INTS6 (integrator complex subunit 6)
- NPM1 (nucleophosmin 1)
- SETX (senataxin)
- KIRREL3 (kirre like nephrin family adhesion molecule 3)
- EIF4G2 (eukaryotic translation initiation factor 4 gamma 2)
- ERRFI1 (ERBB receptor feedback inhibitor 1)
- MLEC (malectin)
- DOCK5 (dedicator of cytokinesis 5)
- SCARB2 (scavenger receptor class B member 2)
- SRRM2 (serine/arginine repetitive matrix 2)
- EXOC4 (exocyst complex component 4)
- ANO6 (anoctamin 6)
- PDE4D (phosphodiesterase 4D)
- OAS3 (2'-5'-oligoadenylate synthetase 3)
- ABL2 (ABL proto-oncogene 2, non-receptor tyrosine kinase)
- MYOF (myoferlin)
- FOSB (FosB proto-oncogene, AP-1 transcription factor subunit)
- ITGB1 (integrin subunit beta 1)
- LHFPL2 (LHFPL tetraspan subfamily member 2)
- ITM2B (integral membrane protein 2B)
- MAP1B (microtubule associated protein 1B)
- COL4A2 (collagen type IV alpha 2 chain)

Decreased expression (100):
- FTL (ferritin light chain)
- GAPDH (glyceraldehyde-3-phosphate dehydrogenase)
- RPS6 (ribosomal protein S6)
- TMSB10 (thymosin beta 10)
- PTMA (prothymosin alpha)
- HSPB1 (heat shock protein family B (small) member 1)
- POTEF (POTE ankyrin domain family member F)
- TPT1 (tumor protein, translationally-controlled 1)
- HLA-B (major histocompatibility complex, class I, B)
- HSPA5 (heat shock protein family A (Hsp70) member 5)
- RPLP2 (ribosomal protein lateral stalk subunit P2)
- AKR1B1 (aldo-keto reductase family 1 member B)
- VIM (vimentin)
- RPS24 (ribosomal protein S24)
- RPL35A (ribosomal protein L35a)
- RPL28 (ribosomal protein L28)
- RPLP1 (ribosomal protein lateral stalk subunit P1)
- SPARC (secreted protein acidic and cysteine rich)
- EIF1 (eukaryotic translation initiation factor 1)
- G0S2 (G0/G1 switch 2)
- RPS8 (ribosomal protein S8)
- RPL19 (ribosomal protein L19)
- CTSD (cathepsin D)
- CHCHD2 (coiled-coil-helix-coiled-coil-helix domain containing 2)
- RPS5 (ribosomal protein S5)
- CSF1 (colony stimulating factor 1)
- RPS19 (ribosomal protein S19)
- RHEB (Ras homolog, mTORC1 binding)
- PFN1 (profilin 1)
- RPS23 (ribosomal protein S23)
- MTDH (metadherin)
- RPL34 (ribosomal protein L34)
- ACTG1 (actin gamma 1)
- ZFP36L1 (ZFP36 like 1 zinc finger CCCH-type)
- RAB1A (RAB1A, member RAS oncogene family)
- LITAF (lipopolysaccharide induced TNF factor)
- EIF4A1 (eukaryotic translation initiation factor 4A1)
- MDM2 (MDM2 proto-oncogene)
- RPS16 (ribosomal protein S16)
- RPL8 (ribosomal protein L8)
- RPL9 (ribosomal protein L9)
- HMGB1 (high mobility group box 1)
- NUCKS1 (nuclear casein kinase and cyclin dependent kinase substrate 1)
- CAVIN1 (caveolae associated protein 1)
- RPS21 (ribosomal protein S21)
- RPL31 (ribosomal protein L31)
- UBC (ubiquitin C)
- RPS11 (ribosomal protein S11)
- H3-3B (H3.3 histone B)
- PTBP3 (polypyrimidine tract binding protein 3)
- RPS13 (ribosomal protein S13)
- HNRNPH1 (heterogeneous nuclear ribonucleoprotein H1)
- RPL38 (ribosomal protein L38)
- GNAS (GNAS complex locus)
- RTN4 (reticulon 4)
- ADM (adrenomedullin)
- ANKRD33B (ankyrin repeat domain 33B)
- PRRC2C (proline rich coiled-coil 2C)
- RALA (RAS like proto-oncogene A)
- MT2A (metallothionein 2A)
- RPS15 (ribosomal protein S15)
- UQCRB (ubiquinol-cytochrome c reductase binding protein)
- LMNA (lamin A/C)
- RBM39 (RNA binding motif protein 39)
- CELF1 (CUGBP Elav-like family member 1)
- RRBP1 (ribosome binding protein 1)
- RPLP0 (ribosomal protein lateral stalk subunit P0)
- CD70 (CD70 molecule)
- TNFAIP2 (TNF alpha induced protein 2)
- RPS27A (ribosomal protein S27a)
- MAP3K2 (mitogen-activated protein kinase kinase kinase 2)
- CCL2 (C-C motif chemokine ligand 2)
- RPL36A (ribosomal protein L36a)
- GDF15 (growth differentiation factor 15)
- P4HB (prolyl 4-hydroxylase subunit beta)
- RPL23 (ribosomal protein L23)
- RPL5 (ribosomal protein L5)
- MARCHF6 (membrane associated ring-CH-type finger 6)
- EPS8 (EGFR pathway substrate 8, signaling adaptor)
- RPS25 (ribosomal protein S25)
- POLR2A (RNA polymerase II subunit A)
- RPL36 (ribosomal protein L36)
- AP2B1 (adaptor related protein complex 2 subunit beta 1)
- GOLGA4 (golgin A4)
- GARS1 (glycyl-tRNA synthetase 1)
- DENND2B (DENN domain containing 2B)
- MARCKS (myristoylated alanine rich protein kinase C substrate)
- RPS14 (ribosomal protein S14)
- TMEM263 (transmembrane protein 263)
- SERF2 (small EDRK-rich factor 2)
- UGCG (UDP-glucose ceramide glucosyltransferase)
- RPL37A (ribosomal protein L37a)
- ICAM1 (intercellular adhesion molecule 1)
- ACBD3 (acyl-CoA binding domain containing 3)
- RPL7A (ribosomal protein L7a)
- RPS29 (ribosomal protein S29)
- RPL27A (ribosomal protein L27a)
- IRS2 (insulin receptor substrate 2)
- SRSF11 (serine and arginine rich splicing factor 11)
- NOP58 (NOP58 ribonucleoprotein)
